Organism: Homo sapiens
Source: Harmonizome dataset LINCS L1000 CMAP Signatures of Differentially Expressed Genes for Small Molecules
Set type: small molecule perturbation
Association: gene-small molecule associations by differential expression of gene following small molecule perturbation
Measurement: gene expression by L1000 assay

Increased expression (13):
- INSIG1 (insulin induced gene 1)
- BHLHE41 (basic helix-loop-helix family member e41)
- BNIP3L (BCL2 interacting protein 3 like)
- ASS1 (argininosuccinate synthase 1)
- PIP (prolactin induced protein)
- MAN1A1 (mannosidase alpha class 1A member 1)
- MAOB (monoamine oxidase B)
- FOXO4 (forkhead box O4)
- DUSP6 (dual specificity phosphatase 6)
- SCD (stearoyl-CoA desaturase)
- APOD (apolipoprotein D)
- TXNIP (thioredoxin interacting protein)
- HMGCS1 (3-hydroxy-3-methylglutaryl-CoA synthase 1)

Decreased expression (18):
PLK1 CENPE CCNA2 UBE2S ID1 CENPA TUBB2A NETO2 KPNA2 DLGAP5 AURKA CA12 1060P11.3 UBE2C CCNF TUBB6 KIF20A TPX2

Gene set: BRD-K60219430_-666_HA1E_6.0_h_10.0_um
